Set: CPC019 MCF7 6H-BRD-K82594686-10.0
Species: Homo sapiens
Database: Enrichr library LINCS L1000 Chem Pert
Set type: genes differentially expressed after treatment with a drug or compound
Resource: https://clue.io/

Up-regulated or higher (68):
AAGAB, AKAP13, ANP32E, ARHGDIA, ASB4, ASPN, ATG12, ATN1, ATP9A, ATXN2, ATXN2L, AURKA, BABAM2, BLOC1S1, CAPNS1, CAPRIN1, CCDC15, CD8B, CEP104, CLN8, CLPP, CSK, CTNNAL1, CTSE, DNAJC9,
DPF2, DUSP14, EHD1, EPS8, GFOD1, GMNN, GNL3L, HESX1, IFNA2, INO80B, ITGA4, ITGB3, KARS1, KAT7, KCNQ2, KHDRBS3, MAP3K7, MAU2, MOG, MTCL1, MVB12B, NFKBIA, NPRL3, NR2F6, OSBPL7,
P2RY13, PGAM1, PMS2P5, PNLIPRP2, PPP2R5D, PRPF18, PRY, PTPN21, PYGL, RAD50, RB1, RGS2, RPP38, RPS6KB1, SEC23A, SLC27A3, SOS2, TEDAR

Down-regulated or lower (63):
- CYCS (cytochrome c, somatic)
- ADAM20 (ADAM metallopeptidase domain 20)
- ASF1A (anti-silencing function 1A histone chaperone)
- DBP (D-box binding PAR bZIP transcription factor)
- TIPARP (TCDD inducible poly(ADP-ribose) polymerase)
- CLN3 (CLN3 lysosomal/endosomal transmembrane protein, battenin)
- APOOL (apolipoprotein O like)
- DCAF6 (DDB1 and CUL4 associated factor 6)
- CDK10 (cyclin dependent kinase 10)
- KANSL1L (KAT8 regulatory NSL complex subunit 1 like)
- ITGA8 (integrin subunit alpha 8)
- ARG2 (arginase 2)
- PMEPA1 (prostate transmembrane protein, androgen induced 1)
- CACFD1 (calcium channel flower domain containing 1)
- BMP2K (BMP2 inducible kinase)
- KIF18B (kinesin family member 18B)
- ANK1 (ankyrin 1)
- SPDL1 (spindle apparatus coiled-coil protein 1)
- ADGRB2 (adhesion G protein-coupled receptor B2)
- CTDSP1 (CTD small phosphatase 1)
- DIMT1 (DIM1 rRNA methyltransferase and ribosome maturation factor)
- CLEC1B (C-type lectin domain family 1 member B)
- IDE (insulin degrading enzyme)
- SPAG7 (sperm associated antigen 7)
- ADAM18 (ADAM metallopeptidase domain 18)
- RAD9A (RAD9 checkpoint clamp component A)
- ACTL7A (actin like 7A)
- H2AC6 (H2A clustered histone 6)
- RAB11FIP2 (RAB11 family interacting protein 2)
- AP1M2 (adaptor related protein complex 1 subunit mu 2)
- CAV2 (caveolin 2)
- ATP2B3 (ATPase plasma membrane Ca2+ transporting 3)
- FXYD6 (FXYD domain containing ion transport regulator 6)
- ABCF3 (ATP binding cassette subfamily F member 3)
- CTDP1 (CTD phosphatase 1)
- MAB21L4 (mab-21 like 4)
- CD40 (CD40 molecule)
- PIN1 (peptidylprolyl cis/trans isomerase, NIMA-interacting 1)
- AMZ2 (archaelysin family metallopeptidase 2)
- ALDOA (aldolase, fructose-bisphosphate A)
- USP14 (ubiquitin specific peptidase 14)
- CCNF (cyclin F)
- DSG2 (desmoglein 2)
- ATP2C1 (ATPase secretory pathway Ca2+ transporting 1)
- RRP1B (ribosomal RNA processing 1B)
- SLITRK2 (SLIT and NTRK like family member 2)
- SGF29 (SAGA complex associated factor 29)
- NTRK2 (neurotrophic receptor tyrosine kinase 2)
- METTL4 (methyltransferase 4, N6-adenosine)
- GORASP2 (golgi reassembly stacking protein 2)
- COL11A2 (collagen type XI alpha 2 chain)
- RASGRP2 (RAS guanyl releasing protein 2)
- ALDH9A1 (aldehyde dehydrogenase 9 family member A1)
- ABCD1 (ATP binding cassette subfamily D member 1)
- RPAP1 (RNA polymerase II associated protein 1)
- EYA2 (EYA transcriptional coactivator and phosphatase 2)
- KCND3 (potassium voltage-gated channel subfamily D member 3)
- CORIN (corin, serine peptidase)
- ECEL1 (endothelin converting enzyme like 1)
- CASKIN2 (CASK interacting protein 2)
- CREM (cAMP responsive element modulator)
- CXCR6 (C-X-C motif chemokine receptor 6)
- EDA (ectodysplasin A)
